CB-12-BV05_0.1uM
Homo sapiens, Harmonizome dataset NIBR DRUG-seq U2OS MoA Box Gene Expression Profiles

Dose=0.1uM (Novartis)

Set type: drug perturbation
Association: gene-drug perturbation associations by differential expression of gene following drug perturbation
Measurement: gene expression by RNA-seq

Increased expression (12):
PSMC5, RPS16, RPS14, ZNF90, CCT7, DDTL, RPL38, PLXNC1, POLR2F, RPL37A, RPS29, FAU

Decreased expression (5):
ZNF740, SOWAHC, MAGED1, SMG1, TNFRSF1A
